# GSE147876,GSE147877 4 V 8 ENZALUTAMIDE HUMAN

Organism: Homo sapiens
Source: Enrichr library RummaGEO DrugPerturbations 2025
Set type: genes differentially expressed after treatment with a drug or compound
Resource: https://rummageo.com/

Up-regulated or higher (1049):
AADAT AAMP ABCC1 ABCC4 ABHD2 ABLIM1 ACAA2 ACADM ACER3 ACOD1 ACOT4 ACSL3 ACTG1 ACTL6A ADAM15 ADAM23 ADAM7 ADARB2 ADCY8 ADGRB2 ADI1 ADIPOR1 ADIRF ADISSP AGBL5
AGTRAP AJUBA AKAP1 AKAP5 AKR1A1 ALDH18A1 ALDH2 ALDH3B2 ALDH7A1 ALG6 ALMS1 AMIGO1 AMMECR1 AMOTL1 ANAPC11 ANG ANKEF1 ANKH ANKRD29 ANP32E AP1S2 AP2B1 AP4B1 APBB1 APEX2
APH1A APIP APMAP APOD APOO ARAF ARF4 ARL2BP ARL4A ARMCX4 ARPC5 ASAH1 ASF1B ASNS ASPH ASRGL1 ATAD2 ATAD3B ATF6 ATMIN ATP1A4 ATP5MC1 ATP6AP2 ATP6V0B ATP8B2
ATRAID AUP1 B2M B3GAT3 B4GALNT1 B4GALT3 B4GALT5 BABAM2 BAX BCAP31 BCAS2 BCAT1 BEND4 BEX2 BEX5 BORA BRSK1 BUB3 C14orf119 C15orf61 C18orf32 C1orf116 C1orf122 C1orf210 C3orf70
C9orf152 CADPS2 CANX CAP1 CAPZB CARMIL1 CBLL1 CBLN3 CBX2 CCDC22 CCDC50 CCNB1IP1 CCNC CCNQ CCT3 CCT4 CD151 CD24 CD99L2 CDC20 CDC25B CDC42EP1 CDC42EP3 CDC42SE1 CDC6
CDC7 CDCA4 CDCA8 CDH19 CDYL2 CEBPZ CENPN CENPX CEP43 CEP85 CETN2 CGGBP1 CHCHD1 CHCHD2 CHPT1 CHRDL1 CHRNA2 CHST13 CHST14 CHST2 CHSY3 CITED2 CKMT1A CKMT1B CKS1B
CKS2 CLCA2 CLDN7 CLDND1 CLIC4 CLN6 CLSPN CMC2 CMPK1 CNDP2 CNIH4 COA3 COL4A2 COPA COPB1 COPB2 COPG2 CORO2A COX6C COX7A2 COX7C COX8A CPAP CPSF3 CPSF7
CRAT CREB3L4 CRIM1 CROCC2 CROT CSE1L CSGALNACT1 CSPG5 CTAG2 CTNNA2 CTNNBIP1 CTSD CUX2 CXCL13 CYB5A CYBC1 CYCS DAD1 DBI DCLRE1B DCXR DDIAS DDOST DDX1 DDX18
DEDD DEGS1 DENND4B DERL2 DERPC DGUOK DHFR DHX34 DHX36 DIPK2A DKC1 DMAP1 DNA2 DNAH5 DNAJA1 DNAJB1 DNAJB11 DNAJB4 DNAJB9 DNAJC10 DNAJC3 DNAJC6 DOCK8 DOK4 DPH2
DSN1 DTL DUOX1 DUS1L DUSP4 DUSP9 DYM DYNC2I2 E2F1 E2F6 ECI2 EDA EDEM1 EDEM2 EEF1B2 EFCAB12 EFCAB14 EFCAB7 EFNB2 EFTUD2 EGFR EHF EI24 EIF1 EIF1AX
EIF2AK2 EIF2AK3 EIF2B4 EIF3I ELAPOR2 ELK4 ELL2 ELOVL1 ELOVL2 EMC9 EMD EML1 ENHO ENO1 ENTREP3 EOLA1 EOLA2 EPB41L2 EPCAM EPDR1 EPHA2 EPN2 ERI3 ERLEC1 ERMARD
ERRFI1 ESRRA ETF1 EXTL2 F2RL1 F5 F8 FA2H FAAP20 FAM110B FAM111B FAM120C FAM151B FAM43A FANCG FANCI FAXC FBLN1 FBXO38 FBXO4 FBXO41 FBXO5 FDPS FECH FEN1
FGFR1 FKBP1A FKBP5 FOXD4 FOXD4L5 FSD1 FTSJ1 FUCA2 FUNDC2 FXYD3 FYRD1 FZD5 G3BP2 G6PC3 GABRA3 GABRA5 GABRE GADD45G GAGE12F GAGE12G GALE GALM GBA1 GCLM GCNT1
GDI1 GEN1 GGPS1 GHDC GJD3 GKN1 GLB1L2 GLUL GLYATL2 GMCL1 GMPPA GMPR2 GNB4 GNPNAT1 GPATCH11 GPC4 GPR137C GPR173 GPX8 GREB1 GRIN2C GRIN3A GSTM2 GSTM3 GSTO1
GSTT2B GUCY1A2 H3-3B HACD3 HADHA HADHB HAUS1 HCCS HDAC1 HEATR5B HEBP2 HERC5 HERPUD1 HEXA HIKESHI HINT1 HINT2 HMGB3 HMGCS1 HMGCS2 HMGN2 HNRNPAB HNRNPH2 HOMER2 HOOK2
HPGD HPSE HRNR HS1BP3 HS2ST1 HSD17B10 HSD17B11 HSD17B4 HSP90B1 HSPA5 HSPB7 HSPE1 HSPH1 HTATIP2 HTRA2 HYOU1 IAH1 ICMT ID2 IFRD1 IFT25 IGFBP5 IKBKG IL13RA1 IL1R1
IL6R ILDR2 ILF2 IMMT IMPDH1 INPP4B INSYN2B INTS10 INTS3 INTS7 IPO9 IQCB1 IQGAP2 IQGAP3 IRAK1 IRF2BP2 IRS1 ITGA10 ITGB1BP1 ITGB3BP ITPR3 ITPRID2 IVNS1ABP JTB KCMF1
KCNH8 KCNJ12 KCNJ3 KCTD21 KDELR1 KDELR2 KHDC4 KIAA0040 KIF22 KIF2C KLF13 KLF5 KLHL1 KLK2 KLK4 KLKB1 KPNA2 KRTCAP2 KRTCAP3 LAGE3 LAMA1 LAPTM4A LAPTM4B LAS1L LBR
LDLRAD3 LDLRAP1 LFNG LGALS8 LGALSL LGR4 LIFR LIN7A LMNB1 LOX LPGAT1 LPL LRP8 LRRC59 LRRC8A LRRC8D LSG1 LY6E LYRM2 LZTS1 MAF MAFG MAGEA1 MAGEA10 MAGEA12
MAGEA3 MAGEA6 MAGED1 MAGED2 MAGIX MALT1 MAN1C1 MANF MAOA MAP3K21 MAP3K6 MAPK6 MAPRE1 MARCKSL1 MAT2A MATCAP2 MBOAT2 MCCC2 MCFD2 MCM7 MCM8 MCRIP1 MCUB MDN1 MED14
MED8 MEIS1 MEST METTL25B METTL3 MEX3A MGME1 MICAL1 MICOS10 MICOS10-NBL1 MIPOL1 MIS12 MKKS MLF1 MMADHC MMD MMS22L MORF4L2 MOSPD2 MPDU1 MPZL1 MRGBP MRGPRF MRPL18 MRPL20
MRPL21 MRPL3 MRPS15 MRTO4 MSH2 MSH6 MSL3 MSN MSTO1 MTHFD1 MTHFD1L MTHFD2 MTMR6 MTMR9 MTOR MTX1 MUC1 MYBPC1 MYCBP2 MYL12A MYO1B NAA10 NAMPT NAT8 NCAPD3
NCAPG NCOA1 NDC1 NDFIP2 NDN NDRG1 NDUFA1 NDUFA8 NDUFAB1 NECAP2 NECTIN3 NEURL1B NFASC NFATC4 NFRKB NHSL1 NIT2 NKX3-1 NMD3 NOP2 NOP56 NOP9 NPC1 NPHP4 NPPC
NPRL2 NR4A1 NRDC NREP NRSN2 NUCKS1 NUDT11 NUF2 NUP210 NUP85 NXPE3 NXT1 OCRL ONECUT2 OR5B2 ORC3 ORC5 OST4 OTULINL P2RX5 P3H3 PABIR2 PACS1 PAK1IP1 PARK7
PARP2 PARVA PAX1 PBK PCBP1 PCDH1 PCK2 PCLAF PCNA PDIA3 PDIA4 PDIA5 PDIA6 PDRG1 PDZD4 PEA15 PEF1 PEG10 PELO PER1 PEX10 PFN2 PGAM4 PGC PGK1
PGM1 PGRMC1 PHC2 PHF10 PHF19 PHF6 PHF8 PHGDH PHTF1 PIAS1 PIMREG PIP4P1 PIR PKIA PLAAT3 PLCB1 PLEKHA6 PLEKHO1 PLOD3 PLPP3 PLS3 PMEPA1 PMVK PNKD PNMA1
PNMA3 PNRC2 POC5 PODXL2 POGK POLA1 POLA2 POLE4 POLR1A POLR2J PORCN PPIA PPIB PPIC PPIF PPIH PPP1CB PRAC1 PRAG1 PRAME PRDX1 PRDX4 PRDX5 PREB PRKAA2
PRKAB2 PRMT5 PRNP PRPF3 PRPS1L1 PRRC1 PSD3 PSMA5 PSMA6 PSMA7 PSMB1 PSMB2 PSMB4 PSMB5 PSMB6 PSMG3 PTGER4 PTPN21 PTPN9 PTPRJ PTPRU PYCR1 PYCR2 PYGB QKI
RAB1A RAB27A RAB39B RAB3B RAB5IF RAD51 RAD51C RAI1 RANGRF RASA3 RBBP4 RBBP7 RBM3 RCC1 RCOR2 RECK RER1 RFC4 RFWD3 RGL3 RGS7BP RHOB RHOU RIC3 RIMS1
RMDN3 RMP64 RNASE7 RNASEH1 RND3 RNF103 RNF103-CHMP3 RNF181 RNF2 RNF4 RPIA RPL15 RPL22 RPL22L1 RPL27 RPL31 RPL36A-HNRNPH2 RPL39 RPL7 RPLP1 RPN1 RPN2 RPP25 RPS12 RPS13
RPS14 RPS19 RPS20 RPS21 RPS27 RPS27A RPS6KA2 RPS7 RPS8 RRM2 RSPO4 RSRP1 RTKN RTKN2 RTN4RL1 RUNX1 RUSC1 RYBP S100P SAGE1 SAMD12 SASH1 SASS6 SC5D SCAMP3
SCAMP5 SCAP SCCPDH SCML1 SDC1 SDF2L1 SDR16C5 SDR39U1 SEC11A SEC23B SEC61A1 SEC61B SEC61G SEL1L SELENOH SELENOK SELENON SELENOP SELENOS SELENOW SENP5 SERP1 SERPINH1 SETDB1 SF3A3
SF3B4 SF3B5 SF3B6 SFT2D1 SGK1 SH2D3A SH3BGRL SHROOM3 SIAH3 SIPA1L2 SLC10A3 SLC15A2 SLC16A6 SLC18B1 SLC1A4 SLC1A5 SLC23A1 SLC25A14 SLC25A21 SLC25A22 SLC25A24 SLC25A33 SLC25A36 SLC25A40 SLC25A5
SLC26A3 SLC29A2 SLC2A1 SLC2A3 SLC30A6 SLC30A7 SLC35A2 SLC35B1 SLC35D1 SLC38A1 SLC39A1 SLC39A14 SLC41A1 SLC41A3 SLC43A1 SLC45A3 SLC50A1 SLC5A6 SLPI SMARCA1 SMC1A SMC4 SMIM13 SMOC2 SMYD5
SNRPB SNRPG SNX17 SNX5 SOCS2 SOCS4 SORD SORT1 SOX6 SP6 SPART SPATA13 SPDEF SPIN4 SPOCK1 SPRY1 SPSB1 SRSF10 SRXN1 SSR2 SSR3 SSR4 SSX2IP ST6GAL1 ST6GALNAC1
ST6GALNAC4 STARD3NL STAT5B STEAP4 STIL STK17B STK39 STMN1 STOML2 STRN STT3A STT3B STX12 STXBP5 STYXL2 SUMF2 SURF4 SYT4 TACR1 TAF9B TAFAZZIN TBC1D8 TBCEL TBX20 TCP1
TET3 TEX15 TEX261 TEX264 TFDP1 TFEB TFF1 TFRC TGM2 TGOLN2 THNSL2 THSD7A TIMM17A TIPRL TLCD3B TMCO1 TMED5 TMED7-TICAM2 TMED9 TMEM100 TMEM106C TMEM107 TMEM125 TMEM128 TMEM164
TMEM167B TMEM179 TMEM185A TMEM201 TMEM203 TMEM214 TMEM256 TMEM258 TMEM50A TMEM79 TMEM9 TMPRSS2 TMPRSS4 TMSB15B TMTC1 TMTC2 TMX4 TNFAIP8 TNFRSF10B TOMM7 TOP2A TOPBP1 TOR3A TP53I3 TP53INP2
TRAIP TRAM1 TRAPPC3 TRIB2 TRIB3 TRIT1 TRMT112 TRMT6 TRUB1 TSC22D1 TSC22D3 TSKU TSPAN6 TSPAN7 TSSC4 TTF2 TTK TTR TUBE1 TXN2 TXNDC12 TXNDC17 TXNL4A UAP1 UBA1
UBB UBE2D2 UBE2E3 UBE2J1 UBE2Q2 UBE2T UBL4A UBL5 UBL7 UGDH UGP2 UGT2B11 UGT2B15 UGT2B17 UGT2B28 UQCC2 UQCRH UROD USP11 USP36 UTP14A UTP23 UXT VAMP8 VARS2
VAT1 VPS26B VPS72 VWDE WDHD1 WDR3 WDR41 WDR44 WDR45 WDR54 WDR77 XPR1 XRCC3 YARS1 YBX2 YIF1A YIPF1 YIPF4 YOD1 YRDC YWHAQ ZBED3 ZBTB10 ZBTB16 ZBTB24
ZBTB33 ZC4H2 ZDHHC18 ZDHHC23 ZDHHC4 ZDHHC6 ZDHHC9 ZFAND2A ZG16B ZNF165 ZNF185 ZNF212 ZNF232 ZNF275 ZNF32 ZNF385B ZNF496 ZNF518B ZNF519 ZNF532 ZNF595 ZNG1A ZNG1E ZWINT

Down-regulated or lower (759):
AARS1, ABAT, ABCB11, ABHD18, ABTB2, ACKR3, ACLY, ACP3, ACSF3, ACTRT3, ADAM18, ADAM9, ADAMTS1, ADARB1, ADGRG1, ADM2, ADRA2A, AEBP2, AFF1, AFF4, AGPAT3, AGRN, AIDA, AIF1L, AJM1,
AKAP8, AKAP9, AKT2, ALDH5A1, ALOX15, ALPK1, ANK3, ANKRD13A, ANKRD17, ANKRD52, ANO7, AP1B1, AP1S1, AP1S3, AP2A1, APOBEC3F, APOL2, APPL2, AQP3, ARF6, ARG2, ARHGAP10, ARHGAP17, ARHGAP18, ARHGAP32,
ARHGAP35, ARID2, ARL6IP4, ASPHD1, ASTN2, ATF7IP, ATIC, ATP11A, ATP13A1, ATP2B1, ATP8B1, ATP9B, ATRX, ATXN1, AUTS2, AZGP1, BAG2, BAHCC1, BAIAP2, BANK1, BARD1, BCAM, BCL2L13, BCL7A, BCR,
BDH1, BDP1, BICDL2, BICRAL, BLNK, BLOC1S6, BMF, BMPR1B, BMPR2, BNIP3L, BRF1, BROX, BTBD19, C1QTNF6, CA12, CAB39L, CACNA1H, CACNB2, CADM1, CALD1, CAMK2B, CAMK2G, CAPRIN1, CASP8, CASTOR2,
CBFA2T2, CBR1, CBX6, CCDC134, CCDC159, CCDC186, CCDC6, CCDC85C, CCDC91, CCND1, CCNG2, CCNI, CDC42BPB, CDC42BPG, CDC5L, CDH26, CDK19, CDK8, CDKN2A, CELSR1, CENPE, CERK, CERS1, CERS4, CES2,
CFAP69, CFDP1, CHD3, CHD6, CHD9, CHDH, CILK1, CIRBP, CLASP1, CLCN3, CLIP1, CLSTN1, CLU, CLUH, CNKSR3, CNOT1, COASY, COBLL1, COG8, COL18A1, COLEC12, COQ5, CPEB4, CPLANE1, CPPED1,
CS, CSMD1, CSNK1E, CSRP1, CTBP1, CTCF, CTNNA1, CTSB, CTSH, CUL4B, CUX1, CXXC5, CYB5D2, DAAM1, DAPK3, DCAF16, DCAF6, DDC, DDX3Y, DEF6, DENND11, DENND2D, DENR, DGKH, DGLUCY,
DHFR, DHRS7, DIDO1, DIP2B, DNAH8, DNAJC4, DNASE2B, DOCK6, DOP1B, DSCAM, DSPP, DTX3L, DUSP16, DYNC1LI2, DYRK1A, DYRK1B, EARS2, EDC4, EEA1, EEF2K, EFNA5, EGF, EHHADH, EID1, EIF1AY,
EIF3A, EIF4B, EIF4E, EIF4EBP2, EME2, EPHA3, EPHA6, EPN1, EPN3, EPPK1, EPS8L2, ERBB2, ERBB3, ERBIN, ERC2, ESRP1, EVC, EVPL, EXOSC6, EXPH5, FAM111A, FAM120A, FARP2, FAT1, FBXL17,
FBXW8, FCGBP, FGFR3, FKBP4, FLCN, FLNB, FOLH1, FOXA1, FOXN3, FRK, FTO, FZR1, GABPA, GAK, GASK1A, GATAD2A, GATC, GATD1, GATD3, GCC2, GDF11, GHR, GIGYF2, GIMAP2, GIT2,
GLG1, GLI3, GNAQ, GNL3, GNPDA1, GOLGA2, GOLGA3, GOLGA8B, GOLM2, GPC6, GPNMB, GPRIN2, GRAMD4, GRB10, GSE1, GSPT1, GTF2H2C, GTF3C1, GTPBP1, GTPBP2, GUCY1A1, H1-0, H1-2, H2AC11, H2AC25,
H2AC6, H2BC11, H2BC12, H2BC15, H2BC18, H2BC21, H2BC4, H2BC5, H3-7, H3C7, H4C15, HDAC10, HELZ, HIP1R, HIVEP1, HLA-B, HLA-C, HMX1, HOGA1, HOOK2, HOXB13, HPS4, HSD17B12, HSD3B7, HSPA9,
IGF2R, IL6ST, ILF3, INPP5A, IRF2BPL, ISG15, JAKMIP1, JMJD1C, JPT1, JPT2, KCNN2, KCTD15, KIAA0930, KIF3A, KIF5B, KIFC2, KMT2C, KMT5A, KRTAP11-1, LAMA4, LARP1, LARP4B, LASP1, LDHB, LDHD,
LIMA1, LIMCH1, LIMK2, LITAF, LNX2, LONP2, LONRF2, LPCAT3, LPP, LRBA, LRCH3, LRP12, LRP3, LRRC75B, LRRN1, LRRTM3, LRSAM1, LSM14A, LUZP2, MACIR, MAML3, MANBA, MAP2K2, MAP3K13, MAPK13,
MAPK8IP3, MAPKAPK3, MARF1, MARK3, MARVELD2, MAST3, MATCAP1, MBNL1, MBNL2, MBOAT7, MCCC1, MCM3AP, MCTP2, MCU, MCUR1, MED13L, MED16, METRN, METTL14, MIA3, MICALL2, MIMS2, MINDY1, MLEC, MLXIP,
MMAB, MMP16, MPG, MPHOSPH6, MRPS27, MRTFB, MS4A10, MSI2, MTERF2, MTSS2, MTUS1, MXI1, MYCBP2, MYH10, MYLK, MYNN, MYO10, MYO15B, MYO18A, MYO1E, MYO6, MYRIP, NAALADL2, NAP1L1, NAPRT,
NATD1, NAV3, NBEAL2, NBR1, NCOA2, NCOA3, NCOA7, NDUFV3, NECAP1, NEDD4, NEDD4L, NEDD9, NETO1, NF2, NFAT5, NFKB1, NIBAN1, NIBAN2, NIPAL1, NIPAL3, NMNAT3, NOB1, NOL3, NOTCH1, NOTCH3,
NPBWR1, NPIPB13, NPIPB3, NRIP1, NRP1, NUDT16, NUP188, NUP93, NWD1, NXF2, OGA, OR51E1, OR56A4, PACSIN2, PAIP2, PALS1, PARP10, PBLD, PBX2, PBXIP1, PCCA, PCED1B, PCSK5, PDCD6IP, PDE10A,
PDP2, PEG3, PFKM, PGAM5, PGPEP1, PHAX, PHF12, PHF3, PHKB, PI4KA, PIEZO1, PIK3IP1, PKN1, PKP4, PLA2G12A, PLA2G4F, PLCB4, PLCD3, PLEC, PLEK2, PLEKHH1, PLEKHH3, PLK2, PLPPR2, PM20D1,
PMS2, PNPLA7, POLE, PPFIA2, PPIL2, PPP1R12A, PPP2R2A, PPP3CA, PPP6R2, PRKAA1, PRKCSH, PRKD1, PRMT2, PRMT9, PRP4K, PRRC2B, PRUNE2, PSD4, PTBP1, PTEN, PTK6, PTPN11, PTPN13, PTPRF, PTPRK,
PTPRS, PURA, PVR, PXDN, R3HDM2, RAB18, RAB26, RAB27B, RAB3D, RAB5B, RAB7A, RABEP2, RAD23B, RANBP2, RANBP9, RAPGEF6, RASEF, RBBP6, RBM39, RBM47, RBM5, RC3H1, RDH11, REEP3, REPIN1,
REX1BD, REXO2, RFX7, RHPN1, RNF10, RNF207, RNF6, ROBO1, RORC, RPH3AL, RPL14, RPL9, RPS4Y1, RRP36, RSF1, RSL1D1, RTL6, RUNX2, RYR2, S100A10, SACK1F, SAMD11, SAMD13, SARS2, SBNO1,
SBNO2, SCAF11, SCAI, SDC4, SEC14L2, SEC24B, SEC31A, SECISBP2L, SEL1L3, SELENBP1, SEMA3C, SEMA6A, SEPTIN11, SERINC3, SERPINB6, SESN1, SESN3, SETD2, SETD5, SETD7, SFMBT2, SFTPA2, SFXN3, SGSM2, SGSM3,
SH2D4A, SH3D19, SHANK2, SLC11A2, SLC12A6, SLC16A14, SLC22A23, SLC25A16, SLC25A43, SLC26A1, SLC2A12, SLC38A1, SLC39A8, SLC44A2, SLC44A4, SLC6A4, SLC7A5, SLC9A7, SLFN5, SMARCA2, SMARCC1, SMARCD2, SMIM3, SNAPC4, SNN,
SNTB2, SNUPN, SNX1, SOD3, SOWAHB, SOX8, SPATA31H1, SPATS2, SPC24, SPECC1L, SPG7, SPINT2, SPON2, SPRYD3, SPRYD4, SPTBN2, SRGAP2, SRSF5, SSBP2, ST3GAL1, STAP2, STAT3, STEAP2, STK38, STX3,
SUGP2, SULT1C4, SUOX, SUPT5H, SUSD4, SUSD5, SWAP70, SYNE2, SYNJ2BP, SYNRG, SYTL2, TANC1, TAOK2, TAOK3, TAPBP, TARS3, TBC1D24, TBC1D9, TBL1XR1, TC2N, TCF20, TET2, TFPI, TGM3, TGM6,
TIMP2, TJP1, TLCD2, TLE1, TLE3, TM7SF2, TMC4, TMEFF2, TMEM131L, TMEM144, TMEM192, TMPO, TMT1A, TNPO2, TNRC18, TNRC6B, TNS2, TOLLIP, TOM1L2, TOX3, TOX4, TPD52L1, TRAPPC11, TRIM14, TRIM26,
TRIOBP, TRIP11, TRPS1, TRPV6, TRRAP, TSPAN14, TSPAN15, TTC3, TTC6, TUBB3, TULP4, TUSC3, TWIST1, TXNIP, TYK2, UAP1L1, UBAP1, UBE2D3, UBE2G2, UBE2H, UBE2L3, UBN1, UBR5, UBTF, UBXN6,
UQCRC2, UQCRFS1, USP25, USP53, USP54, USP9Y, UTRN, UTY, VASN, VEZT, VGLL4, VIPR2, VPS13B, VPS13C, VPS35L, VPS4A, VRK3, WDR12, WDR72, WWP2, XPNPEP3, XPOT, YLPM1, YPEL2, YTHDF3,
YWHAE, ZBED1, ZBTB43, ZC3HAV1, ZDHHC3, ZDHHC7, ZFAND3, ZFHX3, ZFHX4, ZFY, ZKSCAN1, ZMYND11, ZNF217, ZNF254, ZNF320, ZNF33A, ZNF43, ZNF462, ZNF467, ZNF506, ZNF512, ZNF528, ZNF605, ZNF609, ZNF610,
ZNF66, ZNF675, ZNF680, ZNF714, ZNF738, ZNF783, ZNF793, ZNF827, ZP2

Study: GSE147876, GSE147877
